Organism: Homo sapiens
Source: Enrichr library LINCS L1000 Chem Pert
Set type: genes differentially expressed after treatment with a drug or compound
Resource: https://clue.io/

Up-regulated or higher (61):
- POLR1HASP (POLR1H antisense, pseudogene)
- HUS1 (HUS1 checkpoint clamp component)
- DDX31 (DEAD-box helicase 31)
- AAK1 (AP2 associated kinase 1)
- LGI1 (leucine rich glioma inactivated 1)
- HLF (HLF transcription factor, PAR bZIP family member)
- CCDC30 (coiled-coil domain containing 30)
- ENPP1 (ectonucleotide pyrophosphatase/phosphodiesterase 1)
- HSPG2 (heparan sulfate proteoglycan 2)
- ZNHIT1 (zinc finger HIT-type containing 1)
- MARS1 (methionyl-tRNA synthetase 1)
- NPR1 (natriuretic peptide receptor 1)
- DSG2 (desmoglein 2)
- LOX (lysyl oxidase)
- PCLAF (PCNA clamp associated factor)
- KCNK5 (potassium two pore domain channel subfamily K member 5)
- NTRK2 (neurotrophic receptor tyrosine kinase 2)
- BATF (basic leucine zipper ATF-like transcription factor)
- ATP5F1D (ATP synthase F1 subunit delta)
- CALU (calumenin)
- SMC1A (structural maintenance of chromosomes 1A)
- PTMA (prothymosin alpha)
- ZNF839 (zinc finger protein 839)
- CDC14A (cell division cycle 14A)
- HIP1R (huntingtin interacting protein 1 related)
- ZNF84 (zinc finger protein 84)
- ELAC2 (elaC ribonuclease Z 2)
- CDC14B (cell division cycle 14B)
- HTR5A (5-hydroxytryptamine receptor 5A)
- UBQLN2 (ubiquilin 2)
- ZP2 (zona pellucida glycoprotein 2)
- HLA-DRB4 (major histocompatibility complex, class II, DR beta 4)
- ZNRF4 (zinc and ring finger 4)
- PAXBP1 (PAX3 and PAX7 binding protein 1)
- NOX4 (NADPH oxidase 4)
- ARHGEF3 (Rho guanine nucleotide exchange factor 3)
- CXCR5 (C-X-C motif chemokine receptor 5)
- CCND3 (cyclin D3)
- ICAM1 (intercellular adhesion molecule 1)
- FOXD3 (forkhead box D3)
- DICER1 (dicer 1, ribonuclease III)
- DTL (denticleless E3 ubiquitin protein ligase adapter)
- NCAPD2 (non-SMC condensin I complex subunit D2)
- ITGB5 (integrin subunit beta 5)
- CASP6 (caspase 6)
- ZPBP (zona pellucida binding protein)
- PLPBP (pyridoxal phosphate binding protein)
- XPNPEP2 (X-prolyl aminopeptidase 2)
- HSPH1 (heat shock protein family H (Hsp110) member 1)
- FPGS (folylpolyglutamate synthase)
- ICAM2 (intercellular adhesion molecule 2)
- ZBTB35 (zinc finger and BTB domain containing 35)
- ZRSR2 (zinc finger CCCH-type, RNA binding motif and serine/arginine rich 2)
- DSN1 (DSN1 component of MIS12 kinetochore complex)
- CLPX (caseinolytic mitochondrial matrix peptidase chaperone subunit X)
- BRD3OS (BRD3 opposite strand)
- ZNF93 (zinc finger protein 93)
- HFE (homeostatic iron regulator)
- TMPRSS3 (transmembrane serine protease 3)
- KDM4A (lysine demethylase 4A)
- PRDM16 (PR/SET domain 16)

Down-regulated or lower (38):
ACSBG1 DEXI CHD7 CDK1 NMT1 SLITRK2 CCL19 GDPD5 ADO ACYP2 STX4 TMEM255A BBS7 STXBP2 EID1 CSTF1 NR1H2 TBP ADAMTS8 ZNF821 ADM RBM23 HAT1 KLHL27 HESX1
CEP85 CKLF GATA3 DPYSL4 LINC00574 CHEK2 CACNB1 ALDH6A1 ACTB CREBBP PPP2R3C CASP2 BEND5

Gene set: CPC018 HEPG2 6H-rs 39604 hydrochloride-10.0
